# BRD-K51781482_IKK-3 Inhibitor IX_HA1E_6.0_h_6.0_um

Organism: Homo sapiens
Source: Harmonizome dataset LINCS L1000 CMAP Signatures of Differentially Expressed Genes for Small Molecules
Set type: small molecule perturbation
Association: gene-small molecule associations by differential expression of gene following small molecule perturbation
Measurement: gene expression by L1000 assay

Increased expression (19):
1060P11.3, BHLHE40, CCL5, CCND1, CKAP4, DUSP14, ELP1, FOSL1, IER3, ME1, MYC, S100A2, SCGB1A1, SERPINB2, SLC1A3, SOX9, TGFBR3, UGCG, WFDC2

Decreased expression (13):
- ALDOB (aldolase, fructose-bisphosphate B)
- MME (membrane metalloendopeptidase)
- ANGPTL2 (angiopoietin like 2)
- ECM1 (extracellular matrix protein 1)
- SPINK1 (serine peptidase inhibitor Kazal type 1)
- RASSF2 (Ras association domain family member 2)
- CAST (calpastatin)
- ARNT2 (aryl hydrocarbon receptor nuclear translocator 2)
- S100P (S100 calcium binding protein P)
- ADIRF (adipogenesis regulatory factor)
- GREM1 (gremlin 1, DAN family BMP antagonist)
- CCNE2 (cyclin E2)
- PPP1R3C (protein phosphatase 1 regulatory subunit 3C)
